Organism: Homo sapiens
Source: Enrichr library LINCS L1000 Chem Pert
Set type: genes differentially expressed after treatment with a drug or compound
Resource: https://clue.io/

Up-regulated or higher (67):
- ADRB2 (adrenoceptor beta 2)
- AMFR (autocrine motility factor receptor)
- AREG (amphiregulin)
- ASS1 (argininosuccinate synthase 1)
- ATF3 (activating transcription factor 3)
- CCN1 (cellular communication network factor 1)
- CDC42 (cell division cycle 42)
- CDKN1A (cyclin dependent kinase inhibitor 1A)
- CENPE (centromere protein E)
- CLGN (calmegin)
- DCN (decorin)
- DDB2 (damage specific DNA binding protein 2)
- DKK1 (dickkopf Wnt signaling pathway inhibitor 1)
- DYRK3 (dual specificity tyrosine phosphorylation regulated kinase 3)
- EGR1 (early growth response 1)
- EZR (ezrin)
- F3 (coagulation factor III, tissue factor)
- FBLN1 (fibulin 1)
- FBXO11 (F-box protein 11)
- FDX1 (ferredoxin 1)
- FHL2 (four and a half LIM domains 2)
- FOSB (FosB proto-oncogene, AP-1 transcription factor subunit)
- FOSL1 (FOS like 1, AP-1 transcription factor subunit)
- GADD45A (growth arrest and DNA damage inducible alpha)
- GDF15 (growth differentiation factor 15)
- GJA1 (gap junction protein alpha 1)
- GRWD1 (glutamate rich WD repeat containing 1)
- GSPT1 (G1 to S phase transition 1)
- H1-2 (H1.2 linker histone, cluster member)
- H2AC6 (H2A clustered histone 6)
- H2AC8 (H2A clustered histone 8)
- H2BC10 (H2B clustered histone 10)
- H2BC12 (H2B clustered histone 12)
- H2BC12L (H2B clustered histone 12 like)
- H2BC5 (H2B clustered histone 5)
- H2BC6 (H2B clustered histone 6)
- H2BC7 (H2B clustered histone 7)
- H2BC9 (H2B clustered histone 9)
- HBEGF (heparin binding EGF like growth factor)
- HMOX1 (heme oxygenase 1)
- HSPA4L (heat shock protein family A (Hsp70) member 4 like)
- IFRD1 (interferon related developmental regulator 1)
- KLHL21 (kelch like family member 21)
- KRT14 (keratin 14)
- KRT17 (keratin 17)
- LAMC2 (laminin subunit gamma 2)
- LOC100286895 (cell division cycle 27 homolog pseudogene)
- MAFF (MAF bZIP transcription factor F)
- MT1E (metallothionein 1E)
- MT1H (metallothionein 1H)
- PER2 (period circadian regulator 2)
- PLA2G2A (phospholipase A2 group IIA)
- PTP4A1 (protein tyrosine phosphatase 4A1)
- RGS2 (regulator of G protein signaling 2)
- RND3 (Rho family GTPase 3)
- SC5D (sterol-C5-desaturase)
- SERPINB2 (serpin family B member 2)
- SERPINB5 (serpin family B member 5)
- SESN1 (sestrin 1)
- SRSF6 (serine and arginine rich splicing factor 6)
- TOB1 (transducer of ERBB2, 1)
- TRIM29 (tripartite motif containing 29)
- XIST (X inactive specific transcript)
- XK (X-linked Kx blood group antigen, Kell and VPS13A binding protein)
- YRDC (yrdC N6-threonylcarbamoyltransferase domain containing)
- ZMAT3 (zinc finger matrin-type 3)
- ZW10 (zw10 kinetochore protein)

Down-regulated or lower (64):
AKR1C3, ANK3, ANXA4, ASCL1, ATXN1, BNIP3, CADM1, CD58, CDK1, CEMIP2, DDX3Y, DMAC2L, DPYSL3, DUT, EEF1A2, EIF1AY, EPHX1, ERBB3, FABP4, FGG, FKBP10, GULP1, HLA-B, HMGA2, HNMT,
KCNMA1, KCNS3, KDM5D, KRAS, LGALS3BP, MARCKSL1, MCAM, MLLT11, NES, NREP, PAEP, PGM1, PLAT, PLPP2, PPIC, QPCT, RHOBTB1, RPS4Y1, S100A7, SEMA4C, SERPINA3, SLC16A3, SLC1A1, SLC24A3, SORBS2,
SPARC, SPTSSA, TF, TM4SF1, TNFAIP6, TOP2A, TRIB2, TUBB, TUBB3, UBE2A, VCAM1, VCAN, WWTR1, ZCCHC24

Set: LJP009 A375 24H-JNK-IN-5A-0.37
